Organism: Homo sapiens
Source: Harmonizome dataset LINCS L1000 CMAP Chemical Perturbation Consensus Signatures
Set type: small molecule perturbation
Association: gene-small molecule associations by differential expression of gene following small molecule perturbation
Measurement: gene expression by L1000 assay

Increased expression (263):
NME1 MRPL12 FAM76A MMP27 PLA2G4C CNGB3 ASPSCR1 ULBP1 SNRPF LINC00652 SNRPN ZNHIT1 PPFIBP1 LINC00588 GRM6 ARPC1B GPS1 ANXA2 GLB1L WDR70 GPR18 BICDL1 TCP10L TBC1D29P TRIM31
KCNE4 CCDC30 OGFOD3 LGALS1 GYPC SDC1 PYCR1 C1orf105 TECTA FAR2 TAS2R13 CENPX P4HB ARMC9 CBX8 CSN3 ATF6B PROCR RRAGB MYOC KLHL29 PPP4C LATS1 CNTFR TSPAN9
OGG1 S100A14 LGALS13 RSRC1 POLR1D SUB1 ABI3BP CDK6 RAB31 TMCO1 CPNE1 FAABTP TSPAN5 UNC5C CADM4 SP100 FMO2 WSB1 SPHK1 KIF25 MAGEB2 TRPC3 BUD31 ZBTB44 H2AX
CROCCP3 FRMPD4 HGS IFITM3 GRM1 KRT31 HES2 RAB40B LINC00339 LOC100130331 HNRNPL CACNB2 FAM110B PRKG1 IFNA14 EGLN3 ZMAT5 POM121L2 NDUFC1 CYSLTR2 TRPM2 ARMCX1 COX8A PCYT2 TMEM50A
HS1BP3 NPY6RP VPS11 UGCG HSPBP1 FOXI1 H1-0 SH2D3C NRIP3 AMPD3 SIGLEC15 ZNF345 PYCARD TFAP2B RELN TFDP3 TFAM SSR3 EIF4EBP1 PRMT1 SLC35F6 PXMP2 EMID1 MCOLN3 OLA1
UBE2S LDLRAD4 PPP1CA TRMT112 SLC25A6 POLR2J GAL COX16 OR7E24 MAB21L1 CADM3 PLAAT2 TPD52L2 PRLR CSRP2 NTAQ1 MAGED2 MC2R CD7 SERTAD3 SIRT7 ARL6IP4 PCDH12 NUTF2 NBEA
CCL21 GAGE1 MSTN COL8A2 AK5 ECSIT RNLS MRPS16 IFT22 GABRA6 IFNA4 CACNB4 NMU CT55 KLF4 CTNNB1 CDH16 SLC5A4 CCNB1IP1 ZIC4 IFITM2 AZGP1 RALY PDCD6 SIDT1
ALDOA SCIN CARS2 MRPS15 UBE2NL TSPO2 APAF1 SUMO4 CXCL5 LGALS3 SP4 CNPPD1 NUDT15 SLC22A2 CLCN5 AMELY EXPH5 ASIC1 RPS25 KCNJ3 DCXR GABRA1 ENOX1 HHIPL2 ECI1
SERPINA3 LRRC37A3 ARFGAP3 IFNA10 MMP1 UBXN6 AAK1 CAPZB BSG COPS6 LYRM4 IFI6 HRK ZFP2 CTDSPL MID2 RALGPS2 PEG10 MRPL44 CYP7B1 GPX4 LYL1 ERCC1 XAF1 IFT46
WDR45B YJU2 ZFP30 ATG10 CNR2 RORA RAB8A WNT16 CUL5 VPS37B NDUFB11 CHD2 FBXW10B PKD1L1-AS1 RABL3 SHQ1 MPG TMEM51 PAX8 WSCD2 MYH3 DNAJC1 CXCR4 ARMC7 IFNB1
AKT2 HECW1 ZP2 AGBL5 IFIT5 AP2S1 AGTR1 PSMB6 U2AF2 PREX2 CD5L STC2 FN3KRP

Decreased expression (366):
RPS23, RPL7A, RPS18, USP6NL, RPL41, TNFAIP1, RPL23A, PAIP2B, YIF1B, TRAPPC10, SSH1, RPL21, TDP1, RPS10, MBTPS1, MSL3, PRDM4, ATF7IP2, C6orf47, ZNF106, PSMD7, FAM20B, ELK4, CTRL, FAM168B,
MYO1D, RTF1, DST, GYG2, IQGAP1, SEC63, RPL31, TYRO3, OR7A10, PDIA5, CEP55, NIN, CYB5R2, SRPK1, RNF8, ATAD2B, GPR107, TMEM164, POGK, ZC3H14, FAM222B, TRIM27, UNC119B, RPLP0, ARID3A,
PITRM1, RBM34, CPA1, MIEF1, SYNRG, EFNA1, RPS14, MTHFSD, FEZ2, JPT2, PTH, LRP8, IGFALS, PHKB, RPS24, DHX16, RPL32, MTOR, SYNE2, MTNAP1, NOX5, DDX42, ZBTB39, RPL30, SMARCC1,
MYL7, TET3, INS, USP25, IQCB1, CLCC1, NKX2-1, TSPYL4, TPR, AASS, DTX3, SLC26A2, MAPK14, PALMD, AFG2B, PSME3IP1, CHST3, CAB39, TNPO2, EHBP1, RAPGEFL1, GRB10, ATAT1, ITPKB, UPK1B,
NOTCH2, ZNF236, SLC9A6, EPB41L4B, RPS4X, CRTC1, LIG3, RPL39, QKI, RAB21, RPL4, MDC1, QRICH1, TGM2, VPS54, RPS15, PPP1R1A, PLAGL2, ZNF609, ITSN1, R3HDM1, CEP63, CLPS, PCDHA5, MAN1A2,
R3HDM2, MTM1, ZC3H13, PURG, BCL2L2, B4GALT4, IL18BP, AP3B1, PITPNA, DDX24, ZFC3H1, CELP, KIAA0232, NAA60, MDFIC, RNF111, KLHL20, CENPO, ENPP2, OPRK1, HIVEP1, WNT10B, FOXO1, PIP4K2B, BTAF1,
IMPG1, MTMR1, EML1, RPL9, ARAP2, DRD4, MDN1, DENND4B, DPYSL3, APC, PIK3R4, ARFGEF1, CES1, RPLP1, MTR, ZNF672, SOX2, GREB1, GPR161, PDXDC1, PRRC2C, SMAD6, UPF2, UPF3B, AGO2,
ITFG1, SIK2, MAP3K4, ANGEL1, FASLG, SETD1A, LANCL2, SEPTIN8, RAB3GAP2, RPS2, DVL3, HERC1, CDC42BPA, YLPM1, INSRR, TCF3, STK38, FAM193A, TATDN2, CYP2C19, AARS1, FANCE, METTL13, RXRA, PALB2,
TUG1, LMO1, SECISBP2L, TREML2, PURA, QTRT2, FNBP4, CDC42BPB, C3orf36, SPG11, SLC16A5, RASAL2, RAB22A, GNAT1, AVEN, FBLN1, ABCC10, FOXJ2, GDPD2, EPM2A, SOD3, NEO1, NAAA, PLTP, MAP2K1,
SEC14L1, PRG4, KLK12, PGAP1, MACROH2A2, MMP2, PLXNA3, ACVR1B, PLXNA1, BTN2A1, NF1, USP7, MTMR4, NOTCH3, ERC2, RPL6, NPTXR, TSPAN8, GOSR1, NOS2, TRAM2, ECPAS, HSD17B1, FCN3, SLC6A2,
MTMR3, RHBDF1, KHSRP, LCOR, PBX2P1, KLKB1, NKTR, ZNF8, IK, MYH10, ASXL2, FOLH1B, STX2, PRDX6, STK38L, ALDH18A1, OLFML3, ZC3H11A, PER3, SLC9A5, NEMF, GALR2, BRD7P3, BTN3A3, CCNT2,
TGOLN2, WDR59, OSBPL11, EEIG1, EXOC6B, TTLL5, CLIC5, ISOC1, CNMD, RASSF2, BEX3, DUSP7, MAN2A1, CPT2, ZBED4, EDRF1, PHF10, LETM1, SRPRA, SECISBP2, GIGYF2, SLC10A3, MYO7B, CFL1, RPL27A,
PRELP, POLR2B, C9orf78, HDAC3, GPATCH8, TMPRSS15, SLC25A28, NAP1L3, PLCB2, DDX5, NFX1, EIF4ENIF1, CENPI, CUZD1, PRPH2, SH3BP5, HGFAC, HECA, MPPED1, TAP2, MYO5C, SNTB2, EFCAB14, ALMS1, GALNT10,
UNC45A, STAT1, TTC17, NOLC1, TUT7, ACSM3, PLAG1, FSCN1, SLC18A2, MS4A2, TMPRSS2, ZCCHC14, AQR, GSPT2, SLC7A8, SLC6A16, DOCK2, PLCL2, FIRRM, RALGPS1, CLPX, TXNDC15, ABI2, GLS2, SYT5,
OR11A1, SOX13, TP53BP1, GPR173, ERCC3, TMEM127, LUC7L2, BUB1B, ARHGAP19, GAB2, IL13RA1, DOLK, ACOXL, RTCB, DCAF1, PNISR

Set: BRD-K74817844
